# Clomipramine-115 mg/kg in Water-Rat-Heart-3d

Organism: Rattus norvegicus
Source: Enrichr library DrugMatrix
Set type: genes differentially expressed in rat or human cells and tissues after a compound
Resource: https://ntp.niehs.nih.gov/drugmatrix/

Up-regulated or higher (280):
Abcc1 Abhd8 Abi1 Abra Acat1 Acsl1 Adamts1 Add3 Adipor2 Adora3 Adprhl1 Ahdc1 Ak3 Aldh6a1 Anp32a Anp32e Aoc3 Araf Arhgef12 Asxl1 Atf3 Atp2b1 Atrx Baat Bach1
Bag3 Banf1 Bckdhb Bmpr2 Brpf1 Bzw2 Cacna2d1 Camk2g Capn15 Casq2 Cavin1 Cblb Ccdc86 Ccnd2 Ccng1 Ccnt2 Cd36 Cd47 Cdc42 Cdc50a Cdh13 Cdk19 Cdkn1a Chd4 Chd7
Chst10 Cisd2 Clcn1 Cldnd1 Clic2 Clic5 Copz1 Cpd Cpne3 Creg1 Csde1 Ctsl Cul3 Cul5 Cxxc5 Cyp26b1 Cyp4b1 Daam1 Dab2ip Dapk1 Dcn Ddx24 Ddx6 Depp1 Desi2
Dnajb9 Dusp2 Dusp7 Dyrk2 Efnb3 Efr3a Eif3a Enc1 Etf1 Faap24 Fitm1 Fitm2 Foxa3 Fth1 Fyttd1 Gadd45a Galnt2 Gapvd1 Gatad2a Gda Gga3 Ghdc Gldc Glod5 Glul
Gnao1 Gpatch8 Gpr21 Hacd2 Hadh Hand1 Hectd1 Hip1 Hipk2 HIST1H4B Hmga2 Hrg Hspa5 Hspa8 Hspb7 Igfbp3 Ikzf5 Il6st Inhbe Inpp4b Ints13 Irf2bpl Isg20l1 Ivns1abp Jade1
Jmjd1c Kcna2 Kcnk3 Kcnt1 Kdm5b Klf4 Klf6 Klf7 Klf9 Kmt2b Kmt5a Lamp2 Ldb3 Lman1 Lrp6 Maf Mag Magt1 Map3k12 Mau2 Med1 Mef2a Mgat3 Mmp2 Mpp1
Mrpl18 Mrpl43 Mrpl45 Mrps15 Mrps5 Msi2 Msl2 Mtdh Mtmr9 Mxd4 Myadml2 Mylk3 Myo9b Mypn Nf1 Nfib Nlgn2 Npm1 Nptxr Nt5e Olig1 Oxr1 Pabir1 Paics Palm2akap2
Papola Papss1 Park7 Pccb Pcmtd1 Pcmtd2 Pdk4 Pdlim5 Pdpk1 Pecr Penk Pgap6 Pkd2 Plbd1 Plpp3 PMF31 Pnpla2 Popdc2 Ppargc1a Ppp1r18 Ppp1r3c Ppp3ca Ppp4r3a Prkaa2 Prkar2a
Psma4 Psmd2 Psmd4 Pts Pum1 Qki Rabl6 Rac1 Rai14 Rasa1 Rbm25l1 Rbsn Rcor1 Retsat Rfx1 Rgs5 Rhoa Rnf166 Rock2 Rpp14 Rtn4 Rxrg Sars1 Scn4a Scn7a
Secisbp2l Serpini2 Sert1 Sertad2 Slc25a30 Slc25a4 Slc4a4 Slc7a9 Slk Slx4 Smad5 Socs2 Sorbs1 Sppl2a Srrm2 Stat3 Stt3b Stx4 Dst Tacr1 Tcf4 Tcp11l2 Thap3 Tmed7 Tmem65
Tnrc6a Tns1 Tob2 Top1 Tor1aip1 Trappc5 Trim63 Trio Tsc22d4 Tsn Ttn Txlnb Txnip Ube2b Ube2g1 Usp2 Usp7 Utp3 Utrn Vegfa Vps51 Wbp1l Wdr37 Wipf1 Ybx1
Zbtb7a Zcchc7 Zdhhc20 Zeb1 Zranb2

Down-regulated or lower (320):
Acadm, Acads, Acadvl, Acot13, Acta1, Acta2, Actn2, Adamtsl4, Agl, Akr1a1, Akr1b1, Alas1, Anapc5, Anxa1, Anxa5, Ap2m1, Apoe, Apoo, Arhgap21, Arid2, Atp5f1a, Atp5f1c, Atp5f1d, Atp5mc1, Atp5mc2,
Atp5mc3, Atp5mf, Atp5pb, Atp5po, Bola3, Bri3, Bsg, Btbd1, Bzw1, C18h18orf32, C1qbp, C20h6orf136, Ca14, Calm2, Calm3, Cav1, Cavin3, Ccdc80, Cd74, Cfl1, Chpt1, Cisd1, Ckm, Clu, Coa5,
Col4a1, Col6a1, Col6a3, Cops9, Coq10a, Coq3, Coq7, Cox14, Cox6a2, Cox7a2l, Cox7b, Cox8b, Crat, Cryab, Csrp1, Ctbp1, Cuta, Cycs, Ddx50, Decr1, Degs1, Dennd2b, Dennd5a, Dlat, Dlc1,
Dnpep, Dram2, Dsp, Dusp3, Dynll1, Eci3, Eef1b2, Eef1g, Egln3, Eln, Fabp4, Fam111a, Fbxw5, Fh, Fhl1, Fhl2, Fkbp1a, Flna, Fmc1, Fos, Fundc1, G0s2, Gask1b, Gnb1, Gpx3,
Guk1, Gypc, Habp4, Hacd1, Hadhb, Hcfc1r1, Hk1, Hmgn1, Hopx, Hprt1, Hrc, Hsbp1, Hspb6, Hspb8, Hspe1, Ibsp, Id3, Idh3a, Idh3g, Igfbp5, Immt, Iqsec2, Itga7, Itpa, Kgd4,
Kiaa1191, Klhl41, Pnp, Lamtor1, Ldha, Ldhal1, Ldhb, Lgals1, Lix1l, Lmod2, LOC685548, Lrpprc, Lsm5, Ltbp4, Luc7l2, Maf1, Mcee, Mdh2, Mfap5, Mgp, Micos10, Miga2, Mims1, Mlip, Mmp15,
Mpc1, Mrfap1, Mrpl11, Mrpl15, Mrpl28, Mrps14, Mrps16, Mrps23, Mrps24, Mrps30, Mrps35, Mrps7, Mrps9, Msrb1, Mtus1, Mtx2, Myadm, Mybpc3, Myh9, Myl3, Nap1l4, Ndfip1, Ndufa10l1, Ndufa3, Ndufa5,
Ndufaf8, Ndufb10, Ndufb11, Ndufb5, Ndufb8, Ndufs2, Ndufs6, Ndufs7, Ndufv2, Nedd4, Nid2, Nisch, Nme2, Nnt, Npc2, Nrep, Ntmt1, Ola1, Oxa1l, Pcolce, Pdk1, Pgam1, Pgk1, Phb2, Phpt1,
Pitpnb, Pkig, Pla2g5, Pln, Plpp7, Pmm2, Pmp22, Pole4, Ppa1, Ppif, Ppp1cb, Ppp2r1b, Ppp4r1, Prdx1, Prdx2, Prpf6, Prph, Psmb3, Psme1, Ptgr2, Ptpn11, Pttg1ip, Rab11a, Rack1, Ran,
Rarres2, Rcan2, RGD1561181, Rpl10, Rpl10a, Rpl12, Rpl23, Rpl29, Rpl32, Rpl39, Rpl6, Rps10, Rps11, Rps15, Rps17, Rps19, Rps20, Rps3a, Rps6, Rps8, Rpsa, Rrad, Rraga, RT1-Da, Rtl8a,
S100a4, Scp2, Sdcbp, Sdhb, Sdhd, Selenof, Selenop, Septin2, Serf2, Sh3bgr, Shank3, Slain2, Slc12a7, Slc16a1, Slc25a3, Slc38a2, Slc4a3, Sln, Smim7, Smyd2, Snx3, Sod1, Sparc, Sparcl1, Sptbn1,
Stard7, Stmn1, Sub1, Suclg1, Tagln, Tagln2, Tbca, Tfrc, Timm10, Timm17a, Tle5, Tln1, Tmcc2, Tmem14c, Tmem38a, Tnni3, Tomm22, Tpm1, Tpm2, Tpm4, Tppp3, Tpt1, Trim72, Tspan12, Tspan3,
Tuba1b, Tubb4b, Txn1, Ucp2, Ugp2, Uqcc1, Uqcrc2, Uqcrh, Vdac2, Vdac3, Vegfb, Vim, Vps29, Wdr1, Wdr13, Wdr83os, Wsb2, Ywhah, Zfand6, Zfp36l1
